# LJP006 A375 24H-QL-XII-47-10

Organism: Homo sapiens
Source: Enrichr library LINCS L1000 Chem Pert
Set type: genes differentially expressed after treatment with a drug or compound
Resource: https://clue.io/

Up-regulated or higher (131):
ADAM12, ADM, AKAP17A, AKAP8L, ANPEP, ARC, ASS1, ATF3, ATF4, BAG3, BCL3, BIRC3, BLNK, BRD2, BTG2, C3, CA2, CCN1, CCNL1, CCR7, CDKN1A, CHI3L1, CHORDC1, CLK4, COL11A1,
CX3CR1, CXCL10, CXCL13, CXCR4, CYLD, DDIT3, DHRS2, DNAJB1, DUSP1, DUSP2, DUSP5, EGFL6, EGR1, EGR2, EGR3, ENPP2, ETS1, FOS, FOSB, GAB2, GADD45A, GADD45B, GCH1, GEM, GNAS,
H1-2, H2AC6, H2AC8, H2BC12, H2BC12L, H2BC21, H2BC4, H2BC5, H2BC6, H2BC7, H2BC8, H2BC9, H3C10, HERC5, HERPUD1, HILPDA, HLA-DQA1, HMOX1, HSPA1A, HSPA6, HSPH1, ID2, IER2, IER5, IFRD1,
IRF4, IRF7, IRF8, ITM2A, JMJD6, JUN, JUNB, KDM3A, KLF4, LCP1, LOC100499177, LOC100505650, LRRC15, MAP3K14, MFAP5, MMP9, MSX1, MYC, NEU1, NFATC1, NPC1, NR4A1, NR4A3, NUDT9, NXF1,
ORM1, PADI2, PMAIP1, PPP1R15A, PTBP2, RBM25, RELB, RGS1, RGS2, RIOK3, RNMT, RYBP, SAT1, SLC2A3, SOCS3, SRRM2, SRSF7, STAT1, TEX10, TICAM1, TNFAIP3, TRIM36, TSPYL2, TTC39A, TUFT1,
TXNL4B, UCP2, VDR, VTCN1, XIST, ZFP36

Down-regulated or lower (116):
PLAT CKAP4 BNIP3L HOXA5 URI1 JADE2 CSTA ABCD3 DPYD DOCK4 CCNA2 AKR1C3 CDH2 PTPRZ1 DHRS3 B3GNT1 CD58 TMX4 PYGB RRAGA SPRY2 FGFR3 ELK3 ZMIZ1 SPTSSA
LYPLA1 PRSS23 DUSP4 SPRR3 SOBP LGALS3BP DPYSL2 POP4 BTBD3 MEGF9 TCF7L2 MTSS1 PHLDA1 JAG1 PLCB1 EPHA3 NR2F1 MBNL1 PLPP3 NETO2 CEACAM6 TMEM230 RNASE4 LTBP1 GSTP1
USP6NL CEACAM5 DKK1 CDK1 VSNL1 NFIB SRPX WWTR1 TLE1 LIPA PDIA4 ABR SFRP1 CD59 CSGALNACT1 MANSC1 TLR4 RAB4A DKK3 ALDH1A1 KLHL9 ITGA6 MGP ETV1 SERPINA3
SVIL CEACAM1 COA3 SPOCK1 HOPX KRT13 MXRA7 ENC1 AUTS2 PRKAR1A EXOSC4 A2M SUCLG2 MPZL2 EFEMP1 HOXA10 DAG1 PPP3CA HPGD FABP5 KANK1 FXYD3 SACM1L LAMA4 GPX2
ACOX2 ELOVL6 NRIP1 TMX1 SMAD3 SYNM AQP3 IGFBP2 ALDH1A3 PSD3 FAM3C HMGA2 NES DYNLT3 NR2F2 GPSM2
